Organism: Homo sapiens
Source: BioGRID ORCS
Library: CRISPRn (Zavolan, 2017) (CRISPRn, knockout, Cas9)
Format: Pool, phenotype screen
Genes scored: 18671
Analysis: RSA
Hit criterion: Score.1 (Log10 (p-value)) < -4.0
Study: Riba A (2017), PMID 28215525

Hits (113):
- TNFAIP3 (TNF alpha induced protein 3): Log10 (p-value) -13.7
- RNF2 (ring finger protein 2): Log10 (p-value) -9.49
- YTHDF2 (YTH N6-methyladenosine RNA binding protein F2): Log10 (p-value) -9.43
- SGF29 (SAGA complex associated factor 29): Log10 (p-value) -8.98
- PHIP (PHIP subunit of CUL4-Ring ligase complex): Log10 (p-value) -8.36
- CRAMP1 (cramped chromatin regulator 1): Log10 (p-value) -8.14
- H1-4 (H1.4 linker histone, cluster member): Log10 (p-value) -8.08
- STUB1 (STIP1 homology and U-box containing protein 1): Log10 (p-value) -7.92
- ING3 (inhibitor of growth family member 3): Log10 (p-value) -7.89
- RBBP4 (RB binding protein 4, chromatin remodeling factor): Log10 (p-value) -7.82
- CCDC71L (coiled-coil domain containing 71 like): Log10 (p-value) -7.66
- HSPA14 (heat shock protein family A (Hsp70) member 14): Log10 (p-value) -7.15
- MAPK3 (mitogen-activated protein kinase 3): Log10 (p-value) -7.02
- ATG9A (autophagy related 9A): Log10 (p-value) -6.96
- DDX6 (DEAD-box helicase 6): Log10 (p-value) -6.88
- MGA (MAX dimerization protein MGA): Log10 (p-value) -6.6
- ATXN7L3 (ataxin 7 like 3): Log10 (p-value) -6.52
- CTBP2 (C-terminal binding protein 2): Log10 (p-value) -6.18
- STRAP (serine/threonine kinase receptor associated protein): Log10 (p-value) -6.15
- PAN2 (poly(A) specific ribonuclease subunit PAN2): Log10 (p-value) -6.13
- RBPJ (recombination signal binding protein for immunoglobulin kappa J region): Log10 (p-value) -6.01
- BAZ1B (bromodomain adjacent to zinc finger domain 1B): Log10 (p-value) -5.99
- EPC2 (enhancer of polycomb 2): Log10 (p-value) -5.97
- CNOT2 (CCR4-NOT transcription complex subunit 2): Log10 (p-value) -5.93
- MTF2 (metal response element binding transcription factor 2): Log10 (p-value) -5.91
- SUZ12 (SUZ12 polycomb repressive complex 2 subunit): Log10 (p-value) -5.81
- MED13 (mediator complex subunit 13): Log10 (p-value) -5.76
- CDYL (chromodomain Y like): Log10 (p-value) -5.69
- CSNK2A1 (casein kinase 2 alpha 1): Log10 (p-value) -5.58
- PIK3C3 (phosphatidylinositol 3-kinase catalytic subunit type 3): Log10 (p-value) -5.48
- KMT2D (lysine methyltransferase 2D): Log10 (p-value) -5.34
- GMEB1 (glucocorticoid modulatory element binding protein 1): Log10 (p-value) -5.29
- CTBP1 (C-terminal binding protein 1): Log10 (p-value) -5.2
- EDC4 (enhancer of mRNA decapping 4): Log10 (p-value) -5.19
- KCTD5 (potassium channel tetramerization domain containing 5): Log10 (p-value) -5.19
- RREB1 (ras responsive element binding protein 1): Log10 (p-value) -5.18
- CPEB4 (cytoplasmic polyadenylation element binding protein 4): Log10 (p-value) -5.18
- CHAF1A (chromatin assembly factor 1 subunit A): Log10 (p-value) -5.13
- PPP2R5C (protein phosphatase 2 regulatory subunit B'gamma): Log10 (p-value) -5.13
- TYW2 (tRNA wybutosine-synthesizing protein 2): Log10 (p-value) -5.12
- UBTF (upstream binding transcription factor): Log10 (p-value) -5.04
- TAF12 (TATA-box binding protein associated factor 12): Log10 (p-value) -5.04
- CYP27B1 (cytochrome P450 family 27 subfamily B member 1): Log10 (p-value) -4.99
- PCGF1 (polycomb group ring finger 1): Log10 (p-value) -4.9
- TXLNA (taxilin alpha): Log10 (p-value) -4.84
- RALGAPB (Ral GTPase activating protein non-catalytic subunit beta): Log10 (p-value) -4.83
- RAB34 (RAB34, member RAS oncogene family): Log10 (p-value) -4.7
- ZNF804B (zinc finger protein 804B): Log10 (p-value) -4.68
- GPSM1 (G protein signaling modulator 1): Log10 (p-value) -4.65
- DACH1 (dachshund family transcription factor 1): Log10 (p-value) -4.64
- BRI3 (brain protein I3): Log10 (p-value) -4.62
- PTGFRN (prostaglandin F2 receptor inhibitor): Log10 (p-value) -4.62
- HDAC2 (histone deacetylase 2): Log10 (p-value) -4.58
- PHF6 (PHD finger protein 6): Log10 (p-value) -4.57
- CHMP6 (charged multivesicular body protein 6): Log10 (p-value) -4.54
- DCP2 (decapping mRNA 2): Log10 (p-value) -4.54
- KDM1A (lysine demethylase 1A): Log10 (p-value) -4.54
- LMBR1 (limb development membrane protein 1): Log10 (p-value) -4.51
- SUV39H1 (SUV39H1 histone lysine methyltransferase): Log10 (p-value) -4.51
- NUDT21 (nudix hydrolase 21): Log10 (p-value) -4.46
- RING1 (ring finger protein 1): Log10 (p-value) -4.43
- RNF217 (ring finger protein 217): Log10 (p-value) -4.42
- BOLA2B (bolA family member 2B): Log10 (p-value) -4.41
- BOLA2 (bolA family member 2): Log10 (p-value) -4.41
- HSCB (HscB mitochondrial iron-sulfur cluster cochaperone): Log10 (p-value) -4.41
- TAF10 (TATA-box binding protein associated factor 10): Log10 (p-value) -4.4
- TMEM39B (transmembrane protein 39B): Log10 (p-value) -4.39
- ERICH6B (glutamate rich 6B): Log10 (p-value) -4.38
- SMCHD1 (structural maintenance of chromosomes flexible hinge domain containing 1): Log10 (p-value) -4.37
- RANBP1 (RAN binding protein 1): Log10 (p-value) -4.35
- ZSWIM6 (zinc finger SWIM-type containing 6): Log10 (p-value) -4.33
- PPP4R3A (protein phosphatase 4 regulatory subunit 3A): Log10 (p-value) -4.33
- CD320 (CD320 molecule): Log10 (p-value) -4.32
- POLR3E (RNA polymerase III subunit E): Log10 (p-value) -4.32
- LIN28B (lin-28 RNA binding posttranscriptional regulator B): Log10 (p-value) -4.29
- DNAJC2 (DnaJ heat shock protein family (Hsp40) member C2): Log10 (p-value) -4.27
- PCF11 (PCF11 cleavage and polyadenylation factor subunit): Log10 (p-value) -4.27
- NSD2 (nuclear receptor binding SET domain protein 2): Log10 (p-value) -4.27
- AKIRIN1 (akirin 1): Log10 (p-value) -4.27
- USP7 (ubiquitin specific peptidase 7): Log10 (p-value) -4.26
- SMPDL3B (sphingomyelin phosphodiesterase acid like 3B): Log10 (p-value) -4.25
- F12 (coagulation factor XII): Log10 (p-value) -4.25
- ZZZ3 (zinc finger ZZ-type containing 3): Log10 (p-value) -4.25
- FCN2 (ficolin 2): Log10 (p-value) -4.24
- SETD1A (SET domain containing 1A, histone lysine methyltransferase): Log10 (p-value) -4.24
- ZNF518A (zinc finger protein 518A): Log10 (p-value) -4.21
- PRODH2 (proline dehydrogenase 2): Log10 (p-value) -4.21
- CHIC2 (cysteine rich hydrophobic domain 2): Log10 (p-value) -4.2
- AK4 (adenylate kinase 4): Log10 (p-value) -4.19
- BRD8 (bromodomain containing 8): Log10 (p-value) -4.19
- THEMIS2 (thymocyte selection associated family member 2): Log10 (p-value) -4.19
- TNIP1 (TNFAIP3 interacting protein 1): Log10 (p-value) -4.17
- UGCG (UDP-glucose ceramide glucosyltransferase): Log10 (p-value) -4.15
- NPEPPS (aminopeptidase puromycin sensitive): Log10 (p-value) -4.14
- TOP1 (DNA topoisomerase I): Log10 (p-value) -4.13
- DCDC2B (doublecortin domain containing 2B): Log10 (p-value) -4.12
- RB1CC1 (RB1 inducible coiled-coil 1): Log10 (p-value) -4.12
- RPRML (reprimo like): Log10 (p-value) -4.12
- DPH7 (diphthamide biosynthesis 7): Log10 (p-value) -4.1
- TYW1 (tRNA-yW synthesizing protein 1 homolog): Log10 (p-value) -4.1
- PHF8 (PHD finger protein 8): Log10 (p-value) -4.1
- AUTS2 (activator of transcription and developmental regulator AUTS2): Log10 (p-value) -4.09
- NONO (non-POU domain containing octamer binding): Log10 (p-value) -4.09
- EPC1 (enhancer of polycomb 1): Log10 (p-value) -4.08
- FLJ45513 (uncharacterized LOC729220): Log10 (p-value) -4.06
- PPP1CC (protein phosphatase 1 catalytic subunit gamma): Log10 (p-value) -4.06
- SRSF4 (serine and arginine rich splicing factor 4): Log10 (p-value) -4.05
- TMT1A (thiol methyltransferase 1A): Log10 (p-value) -4.05
- FOXF2 (forkhead box F2): Log10 (p-value) -4.03
- CNOT6 (CCR4-NOT transcription complex subunit 6): Log10 (p-value) -4.02
- TAF1 (TATA-box binding protein associated factor 1): Log10 (p-value) -4.02
- RBM26 (RNA binding motif protein 26): Log10 (p-value) -4.01
- ZSCAN21 (zinc finger and SCAN domain containing 21): Log10 (p-value) -4.01

Screen: Negative regulators of NFkB signaling pathway in HEK-293, Interleukin-1 β 0.3 ng/mL
Cells with high reporter expression should be those in which the sgRNA targeted an repressor of the NFkB pathway.
Cells: HEK-293 (Embryonic Kidney Cell Line)
Setup: Ligand Exposure, 8 Days, Interleukin-1 β 0.3 ng/mL
Phenotype: regulation of signal transduction phenotype
